Gene set: GSE95302 1 V 4 TAMOXIFEN HUMAN
Species: Homo sapiens
Database: Enrichr library RummaGEO DrugPerturbations 2025
Study: GSE95302
Set type: genes differentially expressed after treatment with a drug or compound
Resource: https://rummageo.com/

Up-regulated or higher (623):
ABAT ABCE1 ABHD17C ABHD2 ACLY ACOD1 ACRV1 ADAMTS9 ADAT2 ADCY9 ADISSP ADSL AGPAT5 AHSA1 AK2 AK8 AKIRIN1 AKNA ALDH1B1 ALKBH2 AMER1 AMPD2 AMZ1 ANAPC7 ANKRD1
ANKRD18B ARAP3 ARFIP1 ARHGDIG ARID3A ASB13 ASPNAT ATAD3A ATP11A AUNIP B3GALNT2 B4GALT2 BAZ1A BEND3 BIRC3 BOD1 BOLA2-SMG1P6 BRCC3 BRIX1 BTF3L4 BYSL C1orf198 C1orf226 C1QBP C5AR2
CA12 CADM1 CALB2 CAMKK1 CARD10 CARNMT1 CASP2 CASP7 CASP8AP2 CBFB CBX3 CCDC117 CCDC86 CCND1 CCNJ CCNP CCNQ CD151 CD22 CD44 CDC25A CDC42EP1 CDCA7 CDK5R1 CDV3
CEBPZ CELSR2 CENPX CFAP99 CGREF1 CHAF1A CHCHD4 CHDH CHEK2 CHML CHRNA5 CHST10 CHURC1-FNTB CISH CKMT1A CLMP CLUH CMSS1 CNKSR3 COA7 COASY COL12A1 COLGALT1 CORIN CPAP
CPSF4 CRAT CRKL CSE1L CTPS1 CTSD CUEDC1 CXCL12 CXCL16 CYB5D1 CYP2R1 CYP2S1 DAGLB DBF4 DCAF13 DCBLD2 DCLRE1B DCTPP1 DDX10 DDX20 DDX42 DDX56 DEPTOR DGKE DHODH
DHX37 DIMT1 DKC1 DNAJA3 DNAJC11 DNMBP DOK1 DPH2 DPYSL4 DTL DUSP7 DYNLT3 E2F3 EARS2 EDEM3 EEF1AKMT4 EEF2K EEF2KMT EEIG1 EIF3B EIF3J EIF5B ELAPOR1 ENTR1 EPS15L1
ERVMER34-1 ETF1 EXO1 EXOSC2 EXOSC5 FABP5 FAM185A FAM216A FANCB FARP1 FARSA FARSB FAXDC2 FBXW10B FGF11 FJX1 FKBP4 FKBP5 FLAD1 FMN1 FOXC1 FOXRED2 FSIP1 FZR1 GALNT15
GALNT6 GART GASK1B GBX2 GEMIN4 GEMIN5 GGA2 GINS1 GINS2 GINS3 GLB1L2 GLRX5 GLS2 GNA14 GPATCH4 GPCPD1 GPD1L GPHN GREB1 GREB1L GRIK3 GRPEL1 GRWD1 GSC GSPT1
GTF3A GTPBP4 HAUS6 HCCS HCK HDHD5 HEATR3 HEG1 HIF1A HLF HNRNPAB HPDL HPRT1 HSPB8 HSPE1 HTR1E HYAL2 IFRD2 IGFBP4 IGFBPL1 IL15RA IL17RB IMP4 IP6K3 IPO4
IPPK ISG20 ISG20L2 IVD IVNS1ABP JAZF1 KCNF1 KCNJ11 KCNK15 KCNK6 KICS2 KIF12 KLF13 KLHL21 KLHL23 KNOP1 KRT13 KRT15 L2HGDH LAD1 LAMA4 LOXL3 LPCAT1 LRIG1 LRRC8B
LRRFIP2 LSG1 LTV1 LY6E LYAR LYRM7 MAGOHB MAMLD1 MAPKAPK3 MARS2 MAST2 MBNL1 MCM10 MCM3 MCM4 MCM5 MCM6 MCM7 MCM8 MCMBP MECR MELTF METAP1D METTL1 METTL2A
METTL8 MICAL2 MICB MICOS10-NBL1 MLH3 MMS22L MOCS3 MPHOSPH10 MREG MRM2 MRPL12 MRPL14 MRPL15 MRPL17 MRTO4 MSI1 MTERF3 MTFP1 MTHFD1 MTPAP MYBBP1A MYBL1 MYEOV NAA10 NAA15
NAA50 NAE1 NALF2 NARS2 NASP NAT10 NBPF4 NCAPD3 NDC1 NDUFAF4 NDUFAF8 NECTIN1 NETO2 NHERF1 NIP7 NKAIN1 NKRF NKX2-3 NLE1 NME1 NMRK1 NOC2L NOC3L NOL11 NOL6
NOL8 NOLC1 NOP14 NOP56 NOP58 NOS1AP NPEPPS NPR1 NPR2 NRIP1 NT5C2 NT5DC3 NUDCD1 NUDT21 NUFIP1 NUP155 NUP210 NUP62 NXT1 OCIAD2 OLFM1 OLFML3 OPN3 OTUD6B OXSR1
P3H4 P4HA2 PA2G4 PADI3 PAICS PAK1IP1 PALB2 PARP1 PAXBP1 PCP4 PDCD2L PDCD5 PDCL3 PDSS1 PEDS1 PFAS PHF5A PIGW PITPNB PKIB PLEKHG3 PLEKHH1 PLEKHO1 PLOD2 PLOD3
PMPCA PNN PNO1 PNPT1 POC1B PODXL2 POGK POGLUT1 POLD2 POLE POLE3 POLR1D POLR1F POLR1G POLR3D PPAN-P2RY11 PPARGC1B PPFIA4 PPIF PPM1B PPP2R2C PPP6R3 PPRC1 PPTC7 PPY
PRADC1 PRB2 PRELID3B PRMT3 PRMT6 PRPF4 PRPF40A PRSS23 PRSS57 PSKH1 PTDSS1 PTRH2 PUM3 PUS1 PUS7 PVR PWP1 PWP2 PYDC1 QSOX2 QTRT2 RAB11FIP1 RAB31 RAB37 RAD18
RAI1 RAN RANBP1 RAP2B RAPGEFL1 RBM25 RBPJ RCL1 RCN1 RELT RET RFC2 RFT1 RHOBTB1 RIOK1 RITA1 RLN2 RMI2 RNF138 RNF2 RNF223 RNPS1 RPF2 RPIA RPP40
RPS6KL1 RRP12 RRP15 RRP1B RRS1 RSL1D1 RUVBL1 SAMD15 SART3 SCFD2 SCNN1B SDAD1 SDC1 SDK2 SEH1L SEMA3B SENP3 SFXN2 SGK1 SGK3 SHH SHROOM1 SLC17A9 SLC19A1 SLC25A17
SLC25A19 SLC25A24 SLC26A2 SLC29A1 SLC35F2 SLC35F6 SLC38A12 SLC47A1 SLC7A6 SLC9B2 SLX9 SMC3 SMIM12 SMIM13 SMOX SMPD3 SMPD4 SMTNL2 SNRK SPSB1 SRFBP1 SRMS SRSF10 SRSF7 STARD7
STEAP3 STK24 SURF6 SUSD3 SUV39H2 SVIL SYNCRIP SYNGR2 TAF4B TASOR2 TBC1D2B TCERG1 TCOF1 TENT4A TEX2 TFAM TFDP1 TFF2 THBS1 THSD4 TIAM1 TIMCC TIMM8A TIMP2 TINCR
TIPARP TIPIN TLCD3A TMA16 TMED8 TMEM102 TMEM120B TMEM164 TMEM201 TMEM267 TMEM43 TMPRSS3 TMPRSS4 TNFRSF10A TOMM40 TOMM5 TOMM6 TOPBP1 TPD52L1 TRA2B TRIM47 TRIM65 TRMT10C TRMT13 TRMT6
TSKU TSLIG3A TSPAN3 TSPAN4 TSR1 TSTD1 TTC13 TTF2 TTLL11 TTLL4 TUBG1 TUSC2 TWNK TXLNA TXNDC12 U2SURP UBASH3B UBE2G2 UBIAD1 UBQLN4 UCK2 UGT2B11 UHRF1 UMPS UNG
USP36 USP7 UTP15 UTP20 UTP23 UTP4 UTP6 UXS1 VARS1 VDR VEZF1 VXN WDFY1 WDR12 WDR3 WDR36 WDR4 WDR43 WDR46 WDR74 WDR75 WDR77 WDR82 WDR89 WRNIP1
XBP1 XPO5 XRCC2 XXYLT1 YKT6 YTHDF1 ZC3H14 ZCCHC24 ZDHHC22 ZDHHC9 ZFP69B ZNF195 ZNF202 ZNF239 ZNF267 ZNF485 ZNF488 ZNF587B ZNF670 ZNG1E ZNHIT6 ZNRF3 ZPR1

Down-regulated or lower (207):
MXD4, PPL, DAPK1, CDKL5, LRRC1, SHROOM4, FNIP2, ULK2, ABLIM3, MEGF8, RBL2, ERC2, AGBL5, PPP1R16B, FAM110C, EIF3F, TMLHE, SMIM5, ACSF2, PPFIBP2, HERPUD2, ALK, ZNF804A, GCNT4, AIG1,
SEMA3E, RYBP, SEMA4D, RPS9, GPR160, IKZF2, DIPK2A, LRP1B, PLEC, H2AC4, ZNF704, PTPRJ, MPZL2, MEF2C, SUOX, FMO1, ARSD, CACNA2D1, SENP7, CTNNA3, UNC13D, HCFC1R1, PROS1, UPK2, MTA3,
PABIR3, ZDHHC7, GLTP, THNSL2, RAB27B, EPB41L4A, DAZAP2, HHIPL1, USP30, NUMA1, ABCD1, PTPN6, LMO7, IL17RD, BCAR3, POGZ, EPN3, ARHGAP35, MPP3, LIMA1, ERBB2, UTRN, NCOA2, ESR1, SH3TC2,
CSTA, NELL2, TTC23L, PSD4, MISP, AFF3, NHSL3, NCOA3, HPS3, APBA1, BAZ2B, ATP2A3, ATP9A, TRIL, MOSPD3, CLN8, ATP13A4, UNK, KLC3, CACFD1, TMBIM1, DYRK1B, PTPN18, PDE4D, RWDD2A,
POTEB3, HILPDA, ABCA5, TXNDC16, ADAM2, FAM171B, CERS2, GTF2I, DNASE1, CCDC148, ATP6V0A4, FLOT1, NEDD4L, PACSIN1, GPR34, ZNF641, PLXNB2, PRKCZ, PLEKHF1, LIN7A, AREG, TACC1, WBP1L, CD302, CERS4,
PUS10, CD24, RNF224, FBXL3, IL1R1, PRKCH, BCL2L1, CARD14, RFX5, SPIRE2, TRIM24, CUL4B, SP2, ADGRD1, PDE1A, MYCL, HEXIM2, FUT9, DRAM1, TMEM8B, RNF144B, DENND4C, RARG, TMEM135, BTG1,
FAM161B, CPLANE1, ANKRD33B, EPS8, LRRC51, RUNDC3B, NOTCH3, H2AC25, VPS54, AFF2, RBBP8NL, WASL, PHACTR2, KIFC3, DCAF11, SPTLC3, NCOA7, PLEKHF2, KCTD18, ERBB4, LUZP2, DIAPH2, ABCC9, ENTPD5, CPEB3,
WASHC3, CCNG2, MSX2, FGF13, ANKAR, PLCB1, PPARD, RAB3D, PIGU, SEPTIN12, PHF21A, TP53I11, PNRC1, PLA2G6, H1-2, NPHP1, ERBB3, SGSM1, RERE, TCAIM, CFAP206, SEPSECS, KCNJ13, HEBP2, PARP8,
CLDN9, UNC5C, TSC1, ENPP1, SIL1, HIPK3, ZMYND8
